CPD002 PC3 24H-ciclopirox ethanolamine-10.0
Homo sapiens, Enrichr library LINCS L1000 Chem Pert

Set type: genes differentially expressed after treatment with a drug or compound
Resource: https://clue.io/

Up-regulated or higher (149):
IFNW1 GRK6 TLCD3A DARS1 GTF2H3 PRY MTERF4 CLEC4A IQCH CALM3 TSKU NPTN CACNG5 NPHP4 STIMATE CEP68 DNAI2 ARIH2 C2CD2L ARHGAP22 CEP85 AKR1B1 CTTN CTBP2 NPAS1
HNRNPAB LAMA1 NR4A1 WFDC8 DTX2 ZC3H7B INTS3 ADH5 KDM4A MPIG6B ATP11A ALDH1L1 CTNNA1 PAPOLB HIGD2A CLN8 LIMCH1 PSMA7 LRRC14 PKP3 PTGES TDRD3 ATP5F1D APOE CEP72
AKT1 TMEM97 DDX28 HTR5A JPT2 PSMB8 PSIP1 HSPG2 CASC3 SYK ACAA2 EZH2 IFT20 CLU SYDE1 PATJ ABCA4 IFT122 GADD45B VWA7 BAP1 C2orf72 CDC14A HSD17B11 TCTN3
MIA2 CCDC106 C11orf71 GPR107 TRAPPC3 PTK2B AASS CBLL1 STX1A CD40 REX1BD CPD ASMTL ESD HLF DCAF11 NFATC3 ATP2B1 KIF2C CD300A PNMA2 NOX5 PLCE1 KAT7 NKAPD1
ANKRA2 BRD3OS CEP76 BHMT2 ENSA SPAG7 HIC2 DPM2 ACSL1 CACTIN CALU WASHC3 ITGAV FLJ42627 NUP42 ATXN2L ASIC2 ADCYAP1 KHDRBS3 KCNN1 CFH CACNA1D CD93 DERA GHR
CA14 TANK CDH17 NAXD SIRT3 NOX4 KCNJ3 KLHL21 ARHGAP19 MARS1 KIR2DS5 HIGD1B MAPRE3 WSB1 ARHGEF3 CLCN7 ITCH PAX4 SNCA UBQLN2 CACNG4 RASGRP2 APOA1 FAIM

Down-regulated or lower (97):
- ABHD2 (abhydrolase domain containing 2, acylglycerol lipase)
- ADAM5 (ADAM metallopeptidase domain 5 (pseudogene))
- ADCK2 (aarF domain containing kinase 2)
- AKR1C1 (aldo-keto reductase family 1 member C1)
- AMH (anti-Mullerian hormone)
- ANKRD12 (ankyrin repeat domain 12)
- ANXA2P2 (annexin A2 pseudogene 2)
- ANXA5 (annexin A5)
- ARHGEF40 (Rho guanine nucleotide exchange factor 40)
- ARMH3 (armadillo like helical domain containing 3)
- ARNT (aryl hydrocarbon receptor nuclear translocator)
- ARPP19 (cAMP regulated phosphoprotein 19)
- ASAP3 (ArfGAP with SH3 domain, ankyrin repeat and PH domain 3)
- ASB1 (ankyrin repeat and SOCS box containing 1)
- ATG4B (autophagy related 4B cysteine peptidase)
- ATP6V1D (ATPase H+ transporting V1 subunit D)
- ATP7A (ATPase copper transporting alpha)
- AURKA (aurora kinase A)
- BAD (BCL2 associated agonist of cell death)
- BLMH (bleomycin hydrolase)
- BMAL1 (basic helix-loop-helix ARNT like 1)
- BMP1 (bone morphogenetic protein 1)
- BTF3 (basic transcription factor 3)
- BTN3A1 (butyrophilin subfamily 3 member A1)
- C2CD2 (C2 calcium dependent domain containing 2)
- CABIN1 (calcineurin binding protein 1)
- CALM3 (calmodulin 3)
- CAPN2 (calpain 2)
- CD7 (CD7 molecule)
- CD84 (CD84 molecule)
- CD86 (CD86 molecule)
- CDC14A (cell division cycle 14A)
- CDH6 (cadherin 6)
- CEP135 (centrosomal protein 135)
- CETN3 (centrin 3)
- DAXX (death domain associated protein)
- DCLK2 (doublecortin like kinase 2)
- DDX19A (DEAD-box helicase 19A)
- DEDD (death effector domain containing)
- DEGS1 (delta 4-desaturase, sphingolipid 1)
- DENR (density regulated re-initiation and release factor)
- DGKA (diacylglycerol kinase alpha)
- DHX32 (DEAH-box helicase 32 (putative))
- DICER1 (dicer 1, ribonuclease III)
- DPP6 (dipeptidyl peptidase like 6)
- DSP (desmoplakin)
- ELF4 (E74 like ETS transcription factor 4)
- EML3 (EMAP like 3)
- EPHB2 (EPH receptor B2)
- EPRS1 (glutamyl-prolyl-tRNA synthetase 1)
- FAM120A (family with sequence similarity 120 member A)
- FBXO11 (F-box protein 11)
- FGFR2 (fibroblast growth factor receptor 2)
- FLNB (filamin B)
- FOXA2 (forkhead box A2)
- FOXG1 (forkhead box G1)
- GABRE (gamma-aminobutyric acid type A receptor subunit epsilon)
- GABRQ (gamma-aminobutyric acid type A receptor subunit theta)
- GAD1 (glutamate decarboxylase 1)
- GART (phosphoribosylglycinamide formyltransferase, phosphoribosylglycinamide synthetase, phosphoribosylaminoimidazole synthetase)
- GATA2 (GATA binding protein 2)
- GFER (growth factor, augmenter of liver regeneration)
- GFI1B (growth factor independent 1B transcriptional repressor)
- GGA1 (golgi associated, gamma adaptin ear containing, ARF binding protein 1)
- GGNBP2 (gametogenetin binding protein 2)
- GP1BA (glycoprotein Ib platelet subunit alpha)
- GPRASP3 (G protein-coupled receptor associated sorting protein family member 3)
- GZMH (granzyme H)
- H2AZ2 (H2A.Z variant histone 2)
- HMGCR (3-hydroxy-3-methylglutaryl-CoA reductase)
- HROB (homologous recombination factor with OB-fold)
- KYAT3 (kynurenine aminotransferase 3)
- LPGAT1 (lysophosphatidylglycerol acyltransferase 1)
- LSR (lipolysis stimulated lipoprotein receptor)
- MAP1LC3B (microtubule associated protein 1 light chain 3 beta)
- MRPL19 (mitochondrial ribosomal protein L19)
- NPC1 (NPC intracellular cholesterol transporter 1)
- NRAS (NRAS proto-oncogene, GTPase)
- OXCT1 (3-oxoacid CoA-transferase 1)
- PAICS (phosphoribosylaminoimidazole carboxylase and phosphoribosylaminoimidazolesuccinocarboxamide synthase)
- PCM1 (pericentriolar material 1)
- PIN1 (peptidylprolyl cis/trans isomerase, NIMA-interacting 1)
- PRKACA (protein kinase cAMP-activated catalytic subunit alpha)
- PRKACB (protein kinase cAMP-activated catalytic subunit beta)
- RPN1 (ribophorin I)
- RRS1 (regulator of ribosome synthesis 1)
- SCP2 (sterol carrier protein 2)
- SHLD2 (shieldin complex subunit 2)
- STAT5B (signal transducer and activator of transcription 5B)
- STK25 (serine/threonine kinase 25)
- TMEM242 (transmembrane protein 242)
- TPD52L2 (TPD52 like 2)
- UBE2L6 (ubiquitin conjugating enzyme E2 L6)
- UBE3B (ubiquitin protein ligase E3B)
- VAMP1 (vesicle associated membrane protein 1)
- VAT1 (vesicle amine transport 1)
- ZDHHC6 (zDHHC palmitoyltransferase 6)
